Gene list: Genes Changed In The Heart Of Dox Treated FRDAkd Mice At 20 Wk GSE98790
Species: Mus musculus
Database: Enrichr library HDSigDB Mouse 2021
Study: GSE98790
Set type: gene signatures collected for Huntington's disease research
Resource: https://www.hdinhd.org/

Genes (286):
Abcc9, Abhd5, Acads, Acvr2b, Acy3, Adgre1, Adk, Aebp1, Aif1, Ak4, Akap7, Aldh18a1, Aldh1l2, Anapc16, Ano10, Anxa3, Apip, Apoe, Appl2, Aqp1, Arhgap30, Arhgef19, Arpc1b, Arrdc4, Art5,
Asns, Atf4, Atf5, Atp6ap2, Atp6v1h, Atpaf2, B2m, Blvrb, C1qb, C1qc, C1qtnf4, C2, C4b, Ccl4, Ccl8, Ccn4, Cd44, Cd52, Cd68, Cd84, Cdh13, Cenpa, Cep112, Chac1, Chchd6,
Chpt1, Churc1, Clec4d, Clu, Cog6, Coq10b, Cox6a1, Cryba4, Cstb, Ctf1, Ctnnal1, Ctsz, Cxcl3, Cyb5r1, Cycs, Dab2, Dbt, Dcakd, Ddo, Ddr1, Dele1, Dok3, Dpp3, Dpy30, Drc8,
Dtna, Dusp28, Ecm1, Ednrb, Eef1akmt1, Eif4a1, Eif4a2, Entpd4, Entpd5, Epas1, Epdr1, Fahd2a, Fam234a, Fbxl22, Fcgr2b, Fitm1, Fkbp4, Flt1, Flvcr2, Foxred1, Fxn, Gchfr, Gdf15, Ghr, Gna12,
Gng2, Gnpat, Gpnmb, Gpt, Grb14, Grn, Gstk1, Gucd1, Guk1, Gzmm, H2bc12, H2bc15, H2bc21, H2bc6, H2bc9, H4c6, Hcn2, Hmgn5, Hmox1, Hspd1, Htra1, Hvcn1, Icam1, Idh3a, Ift81,
Igf1, Igsf1, Il15, Itgb3bp, Kank3, Kcnip2, Kcnv2, Klhdc1, Klhl24, Kmt5a, Lage3, Lcp1, Ldhd, Lgals3, Lgals3bp, Lgmn, Lhfpl2, Lmcd1, Lmna, Lpxn, Lrp12, Lrrc20, Lsmem1, LTO1, Lynx1,
Man2b1, Marchf6, Mavs, Mcee, Mcf2l, Mff, Mif4gd, Mkks, Mllt11, Mmp14, Mmp2, Mov10l1, Mpv17, Mreg, Mrpl34, Mrpl9, Mrps25, Ms4a7, Mthfd2, Mvp, Myo1f, Naa35, Nacad, Nacc2, Naprt,
Ncf4, Nckap1l, Ndufb6, Ndufs2, Nme1, Nme5, Nupr1, Nutf2, Oplah, Oxld1, P2ry13, P2ry6, Pabpc4, Pacrg, Pacsin3, Pamr1, Pcca, Pex6, Pfkl, Pgap2, Pgm5, Pink1, Pithd1, Pkig, Plaa,
Plekhf1, Pmm1, Polr2j, Prdx5, Prkcb, Psat1, Psip1, Psma3, Psme1, Pts, Pxmp2, Rab11fip3, Rab32, Rab5a, Rarb, Rcsd1, Rdm1, Ric8b, Rmnd1, Rnf5, Rom1, Rps6ka2, Rpusd4, Rsl24d1, Rtn2,
Sash3, Scamp5, Scn4b, Scube2, Selenbp1, Sema3f, Sfrp2, Sh3bp2, Sh3rf2, Shisa5, Sirpa, Skap2, Slc11a1, Slc15a3, Slc25a15, Slc25a26, Slc25a38, Slc25a39, Slc25a47, Slc40a1, Slc41a3, Slc4a1, Slc7a3, Slc7a5, Snai3,
Snx10, Snx4, Spryd4, Spryd7, Sptb, Srl, Srxn1, Stx7, Svep1, Syngr2, Synj2bp, Tac1, Tbc1d10c, Tef, Thbs2, Tlr2, Tmem141, Tmem42, Tmem43, Tnni3k, Tnnt1, Tnxb, Trem2, Trib3, Trpc4ap,
Tsc22d1, Ttll1, Tyrobp, Uap1l1, Ubap2l, Ulk2, Unc93b1, Usp46, Vat1, Vsig4, Wt1
